Umbelliferone
Homo sapiens, Enrichr library LINCS L1000 Chem Pert Consensus Sigs

Set type: genes differentially expressed after treatment with a drug or compound
Resource: https://maayanlab.cloud/sigcom-lincs/#/Download

Up-regulated or higher (245):
AGR2 PLK2 CLDN3 CCN1 LAPTM4B KRT7 TEAD4 ZFPM2 ELF3 APLP2 POLG2 COL4A3 SNRPB PLIN2 GGH IL1RAP CYP4B1 NUP85 MT1M KDM5D TESC PUF60 CCK SLC34A2 ZNF586
CIAPIN1 ARMC1 PSMA1 YTHDF1 ANOS1 SDC4 SLN GNAS RAB2A ICAM4 LMO3 CA11 TMEM185B BID POLR2D MYH2 TALDO1 CPB2 GSPT2 KRT8 LMCD1 TPSB2 FZD6 SCN3A ID3
PADI2 FBXO21 MALL VBP1 RANBP9 MRPL15 PAICS AMPH ECT2 PRKCB PRKCI MYBPC1 AKAP8L EIF1AY PRPF4 ALDH5A1 POGK NKX2-2 ARHGEF3 KYNU TGFB1 KLHL41 TSPAN13 ESRP2 INHBB
ID4 ZNF512B ATF3 HOPX DUOX2 EPHX1 TBL1XR1 SEH1L CHN1 NELFCD CKLF PIP5K1B JPT1 ST18 TM4SF1 NEDD9 CASP10 FCN3 PPP2R5E CTNND1 PBX1 GDF15 LYPD1 MEF2C PLK1
DENND2D TSPAN7 CSRP1 CSRP3 USP13 CSE1L CHMP4A BOP1 ACTB POSTN SFTPA2 ATP6V1D NKX2-1 ENO3 TTN HHEX TACC3 OBSL1 PDGFC HPGD CRIP2 TFRC SMYD3 SFTPB MBOAT7
RIOX2 LMNB2 TNS3 DLC1 TNNI2 TPSAB1 RRS1 RPS4Y1 SELENOW PDE8B PIH1D1 NEK7 LBH RANBP1 RND3 PIK3CA SCGB1A1 CCNB1 TDG R3HDM1 HAT1 TIMM8B THY1 TNNT3 HOMER1
CADM1 TNFSF10 KCTD14 CNOT3 CD200 ADGRF5 DNAJA3 TNNC2 COPS5 JCHAIN TNNC1 MYL1 ORC4 HACD3 TNNI1 RBP1 MYBL1 HAMP GTF3A SLCO1B3 FGFR2 ZNF32 UBE2V2 LAMP3 PLEKHB1
ID1 LMNB1 SRC MARCKSL1 ESD CAPG TJP2 MYL2 RAB11FIP1 FKBP1B A2M MICAL2 RUFY3 STIP1 TF PSMD10 RBM34 UBE2S TXNDC9 CDC20 CLIC5 SUB1 SFTPC E2F2 PLCB1
SFTPD ICAM2 IRS1 SMYD2 GSTT1 PIEZO1 SLC19A2 JAG1 SPOCK2 PEG3 ALCAM ACTA1 TMEM259 PDLIM5 UBE2M TMPO ALB NFATC3 LRP12 CD93 SCNN1A PDLIM1 SERBP1 PON3 FZD5
SLC25A32 PWP1 DAPK1 PDLIM3 BTBD3 HACD1 NXT1 PFDN4 PHF20L1 TACSTD2 PSMA6 LY6E AIMP2 PRMT1 CRIP1 LST1 ELF5 DLK1 CKM CTSH

Down-regulated or lower (244):
ACOX2 ACSL1 AGTR1 AHNAK AHNAK2 AKAP12 ALDH1A3 AMACR AOC1 ARG1 ARPC2 ASPA ATP11B ATP6V1F ATP8B1 AUTS2 AZGP1 AZU1 BASP1 BCAR3 BDH2 BPGM BPHL BTG1 C1QTNF3
C3AR1 CA12 CALD1 CAMP CASP2 CAV2 CCL4 CCND2 CD164 CDK14 CDK6 CGA CHP1 CHST1 CLIC4 CLU CNN1 CNOT4 COL4A5 COMP CPS1 CRAT CRISP3 CROT CST7
CSTA CX3CR1 CXCL1 CXCL12 CXCL8 CYP1B1 DAB2 DACT1 DEGS1 DHRS3 DMD DNAJB9 DRC9 DSE DZIP1 EIF2AK3 ELANE ELOVL5 F3 FBLN5 FBN1 FCGBP FGF13 FHOD3 FKBP5
FLNC FMO1 FOXC1 FOXD1 G0S2 GAL GALNT14 GAS6 GATA3 GCH1 GFPT2 GNAI1 GNAL GOLGA8A GPATCH8 GPR88 GSTA1 GSTK1 GULP1 HECA HEPH HIGD2A HILPDA HLX HMGCS2
HMOX1 HOXC6 HP HS3ST3A1 HSPA2 HSPA4L IFI27 IFITM2 IFITM3 IGFBP2 INSIG1 ISL1 ISLR ITGAM JMJD6 KDELR3 KHDRBS3 KLHL21 KLHL9 KRT14 KRT15 KRT5 LAMA4 LAMB1 LCN2
LEF1 LPIN1 LTBP1 LTF MAF MAFB MAMLD1 MAP3K5 MAP7 MAPKAPK2 MARCKS ME1 MFAP5 MGST3 MID1IP1 MKNK2 MKRN1 MMP3 MMP8 MMP9 MPO MRPS16 MS4A3 MYO1E MYO6
NAT1 NAV3 NDRG1 NDUFAF3 NKX3-1 NR2F2 NUPR1 NUSAP1 OAT ORAI3 OSBPL1A OSR2 OXA1L PBX3 PCOLCE2 PDZK1 PERP PIK3IP1 PIP PRDX2 PRKACB PRKAR2B PROCR PRPH PRTN3
PTGIS PTHLH PYCARD QPRT RAB29 RARRES1 RASGRP1 RECK REG1A RGS5 RNF167 ROBO1 S100A11 S100A7 S100A8 S100A9 SAP30 SCGB2A2 SELENOP SERPINB2 SERPINB7 SERPINE2 SESN1 SFRP1 SFRP4
SLC16A2 SLC16A4 SLC1A1 SLC3A1 SLC44A4 SLC46A3 SLC7A7 SMPDL3A SOD2 SORBS1 SRPK1 STAG3 STC1 STK10 SYNE1 SYNM TAC1 TARP TCFL5 TCN1 TFF1 THBS4 TLR4 TMEM255A TMT1A
TNFAIP3 TSPAN1 TSPYL1 TXNIP UBR2 UGT2B28 VCAM1 VNN1 WASL WDTC1 WFDC2 WIPF1 YPEL5 ZFP36L2 ZKSCAN1 ZNF160 ZNF394 ZNF423 ZNF721
